Set: PKM
Species: Homo sapiens
Database: Harmonizome dataset LINCS L1000 CMAP CRISPR Knockout Consensus Signatures
Description: pyruvate kinase, muscle. This gene encodes a protein involved in glycolysis. The encoded protein is a pyruvate kinase that catalyzes the transfer of a phosphoryl group from phosphoenolpyruvate to ADP, generating ATP and pyruvate. This protein has been shown to interact with thyroid hormone and may mediate cellular metabolic effects induced by thyroid hormones. This protein has been found to bind Opa protein, a bacterial outer membrane protein involved in gonococcal adherence to and invasion of human cells, suggesting a role of this protein in bacterial pathogenesis. Several alternatively spliced transcript variants encoding a few distinct isoforms have been reported. [provided by RefSeq, May 2011] (NCBI Entrez Gene Database, 5315)
Link: https://ncbi.nlm.nih.gov/gene/5315
Set type: gene perturbation
Association: gene-gene associations by differential expression of gene A following perturbation of gene B
Measurement: gene expression by L1000 assay

Increased expression (250):
DNAJA3, IFI27, LTF, AZGP1, IFI6, CYP1B1, ADO, ISG15, ATF3, CA2, XIC, NPY1R, LY96, EGR2, SPINK1, HSPA1A, BIRC3, TSPAN8, DCN, SNAI2, CDKN1A, CXCL12, IFI44L, FGF13, SSBP2,
LGALS13, TSPYL5, MX1, JCHAIN, HNMT, NRBF2, FXYD3, DUSP5, PDZK1IP1, CHRDL1, LYN, GABRP, SLC5A6, NIBAN1, MCOLN1, CHI3L2, TARP, CRYAB, AK4, IFIT1, SMPDL3A, IFIT5, IFIT3, IL7R, PLIN2,
CD59, DNAJB9, PHLDA1, TUBB2A, BEX4, ACP5, RSAD2, CXCL2, IFIH1, H2AC6, SLC6A14, MT1G, CRK, CHI3L1, UPP1, GPR65, COL14A1, GTF2B, CEP15, GCH1, GSPT2, GEM, RAB9A, HPGD, CYB5A,
TRIB2, CXCL13, CRABP1, CCL20, ADH1B, OAT, SLC26A3, MS4A1, TSPAN31, G0S2, MMP7, DEFB1, LGALS3BP, CHIC2, CNN3, ETNK1, FGG, SFRP4, FKBP1B, CD86, GOLT1B, SP110, RNF167, IFI44, ABCA8,
THBS1, GATA6, GPR137B, HEPH, RRAGD, MT1F, NDN, GLS, IFITM1, AMIGO2, ADPRM, LCK, CYB5R1, ASNS, RFTN1, ECM2, SERPINB9, TSPAN13, BTG1, LMCD1, KRT23, MRPS16, GADD45A, HOPX, FLVCR2,
LIAS, DNAJC15, BLVRB, PSAP, MT1E, C1orf54, KLRB1, CD52, PHF11, RASGRP1, LEF1, LCP1, MYBPC1, HERC6, POLDIP2, RIOK3, HERC5, PRSS3, DDX60, LGALS3, OASL, VAMP8, GABARAPL2, SH3BGRL, LYRM2,
KYAT3, CMAHP, NT5E, UXT, STAT4, HTR2B, PLBD1, GPRC5A, ARMCX1, COQ10B, LBH, IRF7, CCN3, AKAP12, TMEM59, PTGER4, SH3GLB1, H2BC5, KLF2, FGB, NAMPT, PSTPIP2, FTH1, PLAAT3, SLC25A46,
ANXA1, LUM, MMP19, CCL8, FABP4, CFB, CXCL5, FKBP11, IFI35, IFIT2, PHLDA2, KMO, FHIT, TM4SF4, MAP1LC3B, MT1HL1, IMPA1, CCR7, MOSPD1, PON3, GHITM, C1orf115, RNASE1, BST2, RPS27L,
IL32, BCL10, SLC16A1, SAR1B, MSMB, ATP6V1D, KYNU, GALC, NEU1, MT1X, PPIF, MRPS33, HTATIP2, IRF9, MX2, ERAP1, MUC5B, TM4SF1, CYP27A1, ALDH1A2, NFATC3, FOXO1, CD36, EPS8, MT1H,
ABHD4, CYB5R4, TXNDC9, MARCHF3, EIF5A, MT1M, OPN3, GCNT3, QPCT, LY75, ATOX1, RCAN1, ZNF518A, ZNHIT1, LPAR6, MCTS1, INPP4B, HSD17B2, RTP4, NT5C3A, LCN2, SAT1, GATM, AOX1, PTER

Decreased expression (249):
MAP7, FBN2, GNAS, KDM5D, FASN, SIRT3, SCD, AUTS2, SYBU, MAP3K5, TBC1D16, HIP1, SYNE2, TRIP13, MEIS1, PNN, MN1, KIF20A, CTSZ, SNAP25, CBX5, AGAP1, SPRR3, DDHD2, SYT17,
LIG1, CPNE1, CBX1, KCNJ15, TYMS, ANP32A, CSK, MECOM, CCNF, ATP9A, MBOAT7, ZDHHC6, TIMELESS, RPS4Y1, NCOA6, OLFM1, HNRNPA2B1, MUC4, HNRNPA3, HNRNPR, NUP85, WWC3, AURKB, PRRC2B, RGS5,
SSRP1, KIF1B, GRIA2, CA9, COL9A3, ADCY1, KIF11, MKI67, ACACA, FOCAD, CIT, ID1, EIF4G1, BCLAF1, GPM6A, DUSP1, DDX3Y, PTCH1, MUC16, ACKR3, ESPL1, ATP2A2, ERBB4, SNRNP70, NAV2,
ICMT, NTM, FOXF1, HMGB2, BTBD3, PKM, HNRNPM, FAM149A, HMGB1, MET, UCKL1, LIMCH1, CXADR, IMPA2, HNRNPA0, ANGPT2, NDRG3, TNC, MYH11, GTSE1, MTARC1, KMT2A, PERP, SPAG5, AQP3,
GPC1, TUBB4B, ZFHX3, EIF1AY, HOXC10, RPA1, RBM39, TACC2, DACH1, HOXB2, PCDH9, IRX5, PIP4K2B, TFDP1, CELSR1, ANP32B, SYNM, CYFIP2, PLXNB1, PRAME, NCAPD2, LRIG1, SERPINB3, CLSTN1, FOXM1,
PCOLCE, ANP32E, ADISSP, PLXNA1, TARDBP, NINL, MAP1B, MLEC, LRP4, B4GALT5, UPK1B, PAM, NBEAL2, RERE, NSG2, SMARCA1, FKBP5, LOX, CIAO3, CXCL9, USP9Y, TPX2, FZD2, KRT13, ARHGEF4,
SKIC2, PRPF8, TWSG1, CRLF1, PHF10, MCF2L, NUP107, ARID1A, CCT6A, CYP2B6, S100A2, CDR2L, ERBB3, GPSM2, CDC25B, SPRR2B, PTOV1, TOP2B, CTR9, ASPH, PLCB3, IGSF3, TGFBR2, HOXB6, RALGDS,
ADGRA3, LSS, CTSB, PAFAH1B1, POLD2, ST18, GLUL, TOP2A, SLC22A1, PDE10A, RRM1, HTATSF1, HNRNPH1, LMNB1, LUC7L3, TBL1X, LAMB1, TRIM29, HOXC6, MCM3, KIF15, LTBP1, DSC2, WFDC2, CENPF,
HNRNPD, TENM3, PIAS3, HRAS, PSMD2, LAMA5, PPP3CA, KIFC1, NLGN1, ACIN1, SRSF4, SREBF1, SPRR1A, BCR, SLC27A3, CYP2A6, ELAC2, PRC1, SEC14L1, ATRN, GYS1, ETNPPL, DHFR, HCFC1, TRRAP,
SPRR1B, DLX5, CCKBR, NNMT, SIK2, SCRIB, SLC29A1, SOX17, ZMIZ1, DEK, PRRC2A, HDGF, CBFA2T2, KIF14, NCAPD3, SF3B1, IGF2BP3, HLTF, FKBP9, INPP5A, BCHE, GRHPR, JPT2, TTC3
